LJP006 HME1 24H-palbociclib-10
Homo sapiens, Enrichr library LINCS L1000 Chem Pert

Set type: genes differentially expressed after treatment with a drug or compound
Resource: https://clue.io/

Up-regulated or higher (71):
ABAT ACTN1 ADIRF AHNAK AMIGO2 ANXA10 ANXA4 AOX1 AREG CCDC92 CCND1 CDC42BPA CFB CFD CHST15 CST3 CTSB CXCL8 DLX2 DNAJB9 DSE DUSP4 ENC1 F13A1 F2RL1
G0S2 GAS6 GLRX GRN GSN HERPUD1 IFI27 IFITM1 IL1B INHBA ISG15 JAG1 KRT18 LAMA3 LAMB3 LAMC2 LDOC1 LRRFIP1 LTBP1 MAF MAP1LC3B MICAL2 MVP MX2 MXRA5
NRIP1 PSAP PTGS2 RABAC1 RPP38 RUNX1 SAT1 SEC31A SEMA3C SLC30A1 SNCA SPATA20 SRPX STC1 TACSTD2 TNFAIP2 TRIM8 TUBA1A VEGFC WIPI1 ZNF91

Down-regulated or lower (215):
ANP32A ANP32B ANP32E APOBEC3B ARL6IP1 ASF1B ASPM ATAD2 AURKA AURKB BARD1 BIRC5 BLM BORA BRCA1 BUB1 BUB1B CBX5 CCL19 CCNA2 CCNB1 CCNB2 CCNE2 CCNF CDC20
CDC25A CDC25B CDC25C CDC45 CDC6 CDC7 CDCA3 CDCA8 CDK1 CDK2 CDKN2C CDKN3 CDT1 CEACAM1 CENPA CENPE CENPF CENPM CENPN CENPU CEP55 CIT CKAP2 CKS1B CKS2
CSRP2 DBF4 DCK DEPDC1 DHFR DLGAP5 DNA2 DNAJC9 DNMT1 DONSON DSCC1 DTL DUT E2F8 ECT2 EMP2 ESPL1 EXO1 EZH2 FANCG FANCI FBXO5 FEN1 FIRRM FOXM1
GABRP GAL GGCT GGH GINS1 GINS2 GNE GNG11 GTSE1 H2AX H2AZ1 H2AZ2 HACD3 HADH HAT1 HJURP HMGB1 HMGB2 HMGN2 HMMR IGL KIF11 KIF14 KIF15 KIF18A
KIF18B KIF20A KIF20B KIF22 KIF23 KIF4A KIFC1 KNTC1 KPNA2 LBR LIG1 LMNB1 LMNB2 LTF LUM MAD2L1 MALL MCAM MCM10 MCM2 MCM3 MCM4 MCM5 MCM6 MCM7
MELK MKI67 MSH2 MSH6 MYBL1 MYBL2 NCAPD2 NCAPG NCAPG2 NCAPH NDC80 NEIL3 NEK2 NEMP1 NFIB NPY NSD2 NUSAP1 OIP5 OLFM1 PARP2 PARPBP PBK PCLAF PCNA
PDE4B PEG10 PIMREG PLAC8 PLK1 PLK4 POLA2 POLE2 PRC1 PRIM1 PSIP1 PSRC1 PTMA PTTG1 RACGAP1 RAD21 RAD51 RAD51AP1 RAD54B RANBP1 RBPMS RCC1 RFC3 RFC4 RFC5
RMI1 RNASEH2A RPA3 RRM1 RRM2 SAP30 SHCBP1 SKA1 SKP2 SMC1A SMC2 SMC4 SNRPB SPAG5 SPC25 SPDL1 STMN1 SUV39H1 TACC3 TIMELESS TK1 TMEM106C TMEM97 TMPO TMT1A
TOP2A TPX2 TRIP13 TRMT5 TROAP TTK TYMS UBE2C UBE2S USP1 WEE1 YKT6 YWHAE ZWILCH ZWINT
